BRD-K84015265
Homo sapiens, Harmonizome dataset LINCS L1000 CMAP Chemical Perturbation Consensus Signatures

Set type: small molecule perturbation
Association: gene-small molecule associations by differential expression of gene following small molecule perturbation
Measurement: gene expression by L1000 assay

Increased expression (48):
TLR4, ZDHHC6, C11orf71, VASH2, ADAMTSL4, FPR2, LINC00667, DAPK1, OR7E14P, RIPOR2, IMPA2, CXCR2, TTC17, ZNF205-AS1, CAND2, CLEC4A, TCF7, IGSF6, SNORA21, DRD3, DFFB, CD28, BEX1, CYP2R1, SCN4A,
MAGEA8, NAIP, PTGS2, SERGEF, ARPP21, FYB1, GABRA2, ZNF160, CPVL, NPY5R, TMPRSS15, LRRC2, TSHR, BTK, ICOS, CD3G, UBQLN4, ASB9, COPS6, TOX3, PPIC, TLR5, ADGRE2

Decreased expression (42):
SYNGR3 SPDEF WASHC4 ALDOA DSCAM EPHA3 GNAS CLTC PLAU POLR3C RASGRF1 GLRX2 KEAP1 EML2 RNF39 NKX2-2 ATP6V1B1 FAT2 COL17A1 AP1M2 TP63 OTUB2 KLK14 HK2 DNASE1L2
PROSER1 MYL7 COLGALT2 PPAT ZNF750 IL37 PACC1 STX18 PRAMEF12 RAPGEF3 PTH1R PTPN1 SLC52A1 EMILIN1 SYNGR1 LNPEP RAMP3
